Organism: Homo sapiens
Source: Enrichr library LINCS L1000 Chem Pert
Set type: genes differentially expressed after treatment with a drug or compound
Resource: https://clue.io/

Up-regulated or higher (39):
ARHGEF17, ZNF787, DENND3, SYK, GAR1, EI24, ZNHIT3, FBXO7, ZNF79, ITGAE, ZNHIT2, APAF1, ASAP3, SLC5A6, ATN1, CLN3, ID2, COPZ1, ATP2B1, MAB21L1, ATP6V0E1, ZNHIT6, ADM, CRTC1, GCAT,
APEH, ZWINT, BTF3P11, ABCB6, ASMT, HMGA2, ZNF783, LDLRAP1, HAUS6, ELK1, ZYX, ZSCAN12, HOXA10, CCNA2

Down-regulated or lower (115):
- LDAH (lipid droplet associated hydrolase)
- GFI1B (growth factor independent 1B transcriptional repressor)
- CYP2D6 (cytochrome P450 family 2 subfamily D member 6 (gene/pseudogene))
- ACTB (actin beta)
- TXNRD1 (thioredoxin reductase 1)
- GUCA2B (guanylate cyclase activator 2B)
- GPLD1 (glycosylphosphatidylinositol specific phospholipase D1)
- ADGRE3 (adhesion G protein-coupled receptor E3)
- ANKRD36BP2 (ankyrin repeat domain 36B pseudogene 2)
- DLX4 (distal-less homeobox 4)
- COL5A1 (collagen type V alpha 1 chain)
- APC2 (APC regulator of Wnt signaling pathway 2)
- ATP6V0A1 (ATPase H+ transporting V0 subunit a1)
- TJAP1 (tight junction associated protein 1)
- BTN3A1 (butyrophilin subfamily 3 member A1)
- GRK3 (G protein-coupled receptor kinase 3)
- SATB1 (SATB homeobox 1)
- H2BC5 (H2B clustered histone 5)
- H2AC8 (H2A clustered histone 8)
- GNAS (GNAS complex locus)
- REEP4 (receptor accessory protein 4)
- ARMC8 (armadillo repeat containing 8)
- ABHD2 (abhydrolase domain containing 2, acylglycerol lipase)
- DSCC1 (DNA replication and sister chromatid cohesion 1)
- ACTR5 (actin related protein 5)
- GPX7 (glutathione peroxidase 7)
- ENOPH1 (enolase-phosphatase 1)
- CENPA (centromere protein A)
- AMH (anti-Mullerian hormone)
- IL1B (interleukin 1 beta)
- ADAM5 (ADAM metallopeptidase domain 5 (pseudogene))
- ALOX12B (arachidonate 12-lipoxygenase, 12R type)
- PKLR (pyruvate kinase L/R)
- SSTR3 (somatostatin receptor 3)
- HSPG2 (heparan sulfate proteoglycan 2)
- ANKRA2 (ankyrin repeat family A member 2)
- RPA1 (replication protein A1)
- SOX11 (SRY-box transcription factor 11)
- APOOL (apolipoprotein O like)
- AMBRA1 (autophagy and beclin 1 regulator 1)
- GABRG2 (gamma-aminobutyric acid type A receptor subunit gamma2)
- GNAQ (G protein subunit alpha q)
- FOLH1 (folate hydrolase 1)
- COA1 (cytochrome c oxidase assembly factor 1)
- SNCA (synuclein alpha)
- CCL18 (C-C motif chemokine ligand 18)
- DEGS1 (delta 4-desaturase, sphingolipid 1)
- SACK1E (scaffolding CK1 anchoring protein E)
- WASHC3 (WASH complex subunit 3)
- DOK4 (docking protein 4)
- HYOU1 (hypoxia up-regulated 1)
- TOR1A (torsin family 1 member A)
- EED (embryonic ectoderm development)
- CADM4 (cell adhesion molecule 4)
- GUCY1A2 (guanylate cyclase 1 soluble subunit alpha 2)
- RPL18 (ribosomal protein L18)
- AP3S2 (adaptor related protein complex 3 subunit sigma 2)
- ASNS (asparagine synthetase (glutamine-hydrolyzing))
- PRC1 (protein regulator of cytokinesis 1)
- CIAO3 (cytosolic iron-sulfur assembly component 3)
- RNASEH2A (ribonuclease H2 subunit A)
- CNIH1 (cornichon family member 1)
- DCAKD (dephospho-CoA kinase domain containing)
- ANXA5 (annexin A5)
- COL11A2 (collagen type XI alpha 2 chain)
- BTC (betacellulin)
- C14orf93 (chromosome 14 open reading frame 93)
- TMCO1 (transmembrane and coiled-coil domains 1)
- CREBL2 (cAMP responsive element binding protein like 2)
- ATP8B4 (ATPase phospholipid transporting 8B4 (putative))
- C2CD2 (C2 calcium dependent domain containing 2)
- MYL9 (myosin light chain 9)
- NOP14-AS1 (NOP14 antisense RNA 1)
- RETREG2 (reticulophagy regulator family member 2)
- LLPH (LLP homolog, long-term synaptic facilitation factor)
- ANXA3 (annexin A3)
- APAF1 (apoptotic peptidase activating factor 1)
- ARL1 (ARF like GTPase 1)
- CDC16 (cell division cycle 16)
- SMC4 (structural maintenance of chromosomes 4)
- BZW1 (basic leucine zipper and W2 domains 1)
- BAD (BCL2 associated agonist of cell death)
- TIMM17B (translocase of inner mitochondrial membrane 17B)
- CILP (cartilage intermediate layer protein)
- NENF (neudesin neurotrophic factor)
- DBN1 (drebrin 1)
- DUSP3 (dual specificity phosphatase 3)
- STAT5B (signal transducer and activator of transcription 5B)
- NRF1 (nuclear respiratory factor 1)
- BMP3 (bone morphogenetic protein 3)
- EIF4EBP1 (eukaryotic translation initiation factor 4E binding protein 1)
- CALU (calumenin)
- WASF3 (WASP family member 3)
- PLXNA1 (plexin A1)
- PTPRC (protein tyrosine phosphatase receptor type C)
- NALF2 (NALCN channel auxiliary factor 2)
- AGGF1 (angiogenic factor with G-patch and FHA domains 1)
- CDKL5 (cyclin dependent kinase like 5)
- AMD1 (adenosylmethionine decarboxylase 1)
- PEX11A (peroxisomal biogenesis factor 11 alpha)
- NIBAN1 (niban apoptosis regulator 1)
- ZC2HC1C (zinc finger C2HC-type containing 1C)
- CCT5 (chaperonin containing TCP1 subunit 5)
- MAPK13 (mitogen-activated protein kinase 13)
- CD47 (CD47 molecule)
- CES3 (carboxylesterase 3)
- CD86 (CD86 molecule)
- FUBP1 (far upstream element binding protein 1)
- DNAJC1 (DnaJ heat shock protein family (Hsp40) member C1)
- LAGE3 (L antigen family member 3)
- BCL6 (BCL6 transcription repressor)
- GPATCH3 (G-patch domain containing 3)
- GNPDA1 (glucosamine-6-phosphate deaminase 1)
- BTD (biotinidase)
- LAMA3 (laminin subunit alpha 3)

Set: CPC006 A549 24H-tgx-115-160.0
